# LJP006 HA1E 24H-geldanamycin-1.11

Organism: Homo sapiens
Source: Enrichr library LINCS L1000 Chem Pert
Set type: genes differentially expressed after treatment with a drug or compound
Resource: https://clue.io/

Up-regulated or higher (124):
NBEA NISCH ATP9A MZF1 CEBPD CPD SLC38A2 CLDN10 ECHDC2 ZSCAN18 CXCL13 TSPAN13 MANSC1 SCPEP1 DOCK9 PTK2B TMEM243 SLC2A10 HSD17B11 SCGB2A1 ZNF331 LPAR6 SLC2A3 C1orf54 RPL28
FAM117A KCNJ2 MAOA COBL FCGBP WFS1 SPINT2 MPPED2 UCP2 HSPD1 SELENOP A2M ASPM N4BP2L1 WFDC1 C14orf132 EGFL6 NYNRIN LTF POLR1D YKT6 PTPRN2 MAN1C1 ASS1 SLC12A7
EIF4B AGAP1 PRUNE2 CD163 ZNF544 LETMD1 CCDC28A CDK19 HSPA6 PTPN6 HPGD PIK3R3 GNE BCAM GPR37 UTP14C COL3A1 TBC1D15 FXR1 INSR MTUS1 EIF2S3 RARRES1 AURKA SLC6A14
MMP9 SLC5A3 CTDSPL LRRC1 C1QB RGS2 FOXO4 FGFR2 GLUL NNT ANKRD36B NELL2 FAM13A EFCAB14 MUC5B SPRY1 SNHG32 SOD2 SLC11A2 TMT1A CHI3L2 PCP4 CHI3L1 SLA SULF1
GDPD5 FRY KLHL24 AKAP9 PROM1 PBX1 LAMP3 KIF20A HSPH1 RBM47 HSPA1A NID2 DPP4 MYO5C LOC100272216 PDCD4 TMC5 GOLGB1 CD14 MAOB COL2A1 CCNG2 RAD21 FCGRT

Down-regulated or lower (157):
ADGRG1 AK4 AKAP12 AKR1B10 ALB ALCAM ALDH1A3 ANXA1 AOX1 AREG ARPC1B AXL BHLHE40 BIRC2 BNIP3 BZW1 CAPN2 CCL2 CCND1 CCR7 CD24 CD36 CD59 CDH2 CEP170
CFLAR CLTB COL1A1 COL5A1 COMP COPS7A CPA3 CXCL14 CXCL8 CYP1A1 CYP1B1 CYTH1 DLX2 DUSP5 EGR1 EIF5 EIF5A ELK3 EMP1 ENC1 EPHA2 EPHB2 EREG ETS1 FABP1
FABP5 FBN1 FLNA FLRT2 FOSL1 FZD7 GADD45B GGH GLIPR1 GRB10 GREM1 GSTA4 GTF2H5 HBEGF HES1 HMOX2 ID1 IER2 IER3 IGFBP3 IGHM IL32 INHBA INSIG1 ITGA6
JAG1 JPT1 JUN KLF10 KLF4 KLF6 KRT10 LAPTM4B LGALS3 LIF LMCD1 LMNA LOX MAL MAP1B MARCKS MCL1 MICAL2 MIR22HG MMP7 MOK MRPL24 MYC NEDD4 NETO2
NFKBIA NOP16 NREP NRG1 NRIP1 PDGFC PDLIM2 PEA15 PHLDA1 PHLDA2 PITRM1 PLAT PLAU PMEPA1 POLD4 PPP1CA PRSS2 PRSS3 RAB32 RAD23B RBP1 RHOC RRAS2 RUNX1 S100A2
SEMA3C SERPINB2 SERPINE1 SERPINE2 SERTAD2 SFN SLC16A3 SMURF2 SOX4 SOX9 SPHK1 SRPX STK17A TAGLN2 TAX1BP3 TGFBI THBS1 TLE1 TM4SF1 TNC TNFRSF12A TPM1 TSC22D2 TUBB2A TUBB3
TUBB6 UBE2E3 UPP1 VCAN WSB2 ZFP36L1 ZNF185
